BRD-M86331534_BJM-ctd2-9_RMGI_6.0_h_10.0_um
Homo sapiens, Harmonizome dataset LINCS L1000 CMAP Signatures of Differentially Expressed Genes for Small Molecules

Set type: small molecule perturbation
Association: gene-small molecule associations by differential expression of gene following small molecule perturbation
Measurement: gene expression by L1000 assay

Increased expression (87):
- 1060P11.3
- AIM2 (absent in melanoma 2)
- APOD (apolipoprotein D)
- ARID5B (AT-rich interaction domain 5B)
- ATF3 (activating transcription factor 3)
- BASP1 (brain abundant membrane attached signal protein 1)
- BEX3 (brain expressed X-linked 3)
- BTG2 (BTG anti-proliferation factor 2)
- CCNL1 (cyclin L1)
- CD55 (CD55 molecule (Cromer blood group))
- CDKN1A (cyclin dependent kinase inhibitor 1A)
- CDKN1C (cyclin dependent kinase inhibitor 1C)
- CHIC2 (cysteine rich hydrophobic domain 2)
- CHN2 (chimerin 2)
- CLDND1 (claudin domain containing 1)
- CLIC4 (CLIC family member 4)
- CNPY3 (canopy FGF signaling regulator 3)
- COL4A5 (collagen type IV alpha 5 chain)
- CPVL (carboxypeptidase vitellogenic like)
- CXCL1 (C-X-C motif chemokine ligand 1)
- CXCL2 (C-X-C motif chemokine ligand 2)
- CXCL3 (C-X-C motif chemokine ligand 3)
- CXCL8 (C-X-C motif chemokine ligand 8)
- CXCR4 (C-X-C motif chemokine receptor 4)
- CYBA (cytochrome b-245 alpha chain)
- DCN (decorin)
- DDIT3 (DNA damage inducible transcript 3)
- DDIT4 (DNA damage inducible transcript 4)
- DUSP4 (dual specificity phosphatase 4)
- ETS2 (ETS proto-oncogene 2, transcription factor)
- F13A1 (coagulation factor XIII A chain)
- FOXO4 (forkhead box O4)
- GADD45A (growth arrest and DNA damage inducible alpha)
- GPATCH8 (G-patch domain containing 8)
- GSTM3 (glutathione S-transferase mu 3)
- HERPUD1 (homocysteine inducible ER protein with ubiquitin like domain 1)
- HSPB8 (heat shock protein family B (small) member 8)
- IL6 (interleukin 6)
- IRS2 (insulin receptor substrate 2)
- KDM3A (lysine demethylase 3A)
- KHDC4 (KH domain containing 4, pre-mRNA splicing factor)
- KLHL21 (kelch like family member 21)
- LUM (lumican)
- MAFF (MAF bZIP transcription factor F)
- MAP7 (microtubule associated protein 7)
- MBNL2 (muscleblind like splicing regulator 2)
- MORC4 (MORC family CW-type zinc finger 4)
- MT1M (metallothionein 1M)
- NAMPT (nicotinamide phosphoribosyltransferase)
- NEAT1 (nuclear paraspeckle assembly transcript 1)
- NFIL3 (nuclear factor, interleukin 3 regulated)
- NFKBIA (NFKB inhibitor alpha)
- NOTCH2NLA (notch 2 N-terminal like A)
- NR4A2 (nuclear receptor subfamily 4 group A member 2)
- NTRK2 (neurotrophic receptor tyrosine kinase 2)
- OGT (O-linked N-acetylglucosamine (GlcNAc) transferase)
- PALLD (palladin, cytoskeletal associated protein)
- PAQR6 (progestin and adipoQ receptor family member 6)
- PIH1D1 (PIH1 domain containing 1)
- PMAIP1 (phorbol-12-myristate-13-acetate-induced protein 1)
- PNN (pinin, desmosome associated protein)
- PPP3CA (protein phosphatase 3 catalytic subunit alpha)
- PSMD10 (proteasome 26S subunit, non-ATPase 10)
- PTGDS (prostaglandin D2 synthase)
- RGS2 (regulator of G protein signaling 2)
- SEL1L3 (SEL1L family member 3)
- SELENOP (selenoprotein P)
- SERINC5 (serine incorporator 5)
- SESN1 (sestrin 1)
- SGK1 (serum/glucocorticoid regulated kinase 1)
- SLC16A6 (solute carrier family 16 member 6)
- SLC19A2 (solute carrier family 19 member 2)
- SLC1A1 (solute carrier family 1 member 1)
- SLC25A36 (solute carrier family 25 member 36)
- SLC26A2 (solute carrier family 26 member 2)
- SOD2 (superoxide dismutase 2)
- SRSF7 (serine and arginine rich splicing factor 7)
- SSR1 (signal sequence receptor subunit 1)
- TENT5A (terminal nucleotidyltransferase 5A)
- TGFBR3 (transforming growth factor beta receptor 3)
- TIPARP (TCDD inducible poly(ADP-ribose) polymerase)
- TLR4 (toll like receptor 4)
- TOMM20 (translocase of outer mitochondrial membrane 20)
- UGDH (UDP-glucose 6-dehydrogenase)
- VNN1 (vanin 1)
- WSB1 (WD repeat and SOCS box containing 1)
- XBP1 (X-box binding protein 1)

Decreased expression (43):
- FGFR3 (fibroblast growth factor receptor 3)
- CAMK2N1 (calcium/calmodulin dependent protein kinase II inhibitor 1)
- TUBB (tubulin beta class I)
- RFTN1 (raftlin, lipid raft linker 1)
- SOX11 (SRY-box transcription factor 11)
- CD200 (CD200 molecule)
- SORL1 (sortilin related receptor 1)
- S100A9 (S100 calcium binding protein A9)
- PRG2 (proteoglycan 2, pro eosinophil major basic protein)
- FHL1 (four and a half LIM domains 1)
- AQP1 (aquaporin 1 (Colton blood group))
- PCLAF (PCNA clamp associated factor)
- SERPINE2 (serpin family E member 2)
- RAD23B (RAD23 nucleotide excision repair protein B)
- IGHM (immunoglobulin heavy constant mu)
- ACTN1 (actinin alpha 1)
- G0S2 (G0/G1 switch 2)
- SHB (SH2 domain containing adaptor protein B)
- SMAD7 (SMAD family member 7)
- S100A8 (S100 calcium binding protein A8)
- BCL2A1 (BCL2 related protein A1)
- AKR1C2 (aldo-keto reductase family 1 member C2)
- GRWD1 (glutamate rich WD repeat containing 1)
- MALL (mal, T cell differentiation protein like)
- ITGA6 (integrin subunit alpha 6)
- CEACAM6 (CEA cell adhesion molecule 6)
- SERPINA1 (serpin family A member 1)
- TRIB2 (tribbles pseudokinase 2)
- PCNA (proliferating cell nuclear antigen)
- CRIP2 (cysteine rich protein 2)
- TFR2 (transferrin receptor 2)
- FBXO11 (F-box protein 11)
- SORBS1 (sorbin and SH3 domain containing 1)
- MPO (myeloperoxidase)
- TFAP2B (transcription factor AP-2 beta)
- TXNDC9 (thioredoxin domain containing 9)
- SCNN1A (sodium channel epithelial 1 subunit alpha)
- AKR1C1 (aldo-keto reductase family 1 member C1)
- MGLL (monoglyceride lipase)
- CRYBG1 (crystallin beta-gamma domain containing 1)
- ASPN (asporin)
- ADH1B (alcohol dehydrogenase 1B (class I), beta polypeptide)
- CCNA2 (cyclin A2)
